Gene list: CPC006 SW620 6H-r406-10.0
Species: Homo sapiens
Database: Enrichr library LINCS L1000 Chem Pert
Set type: genes differentially expressed after treatment with a drug or compound
Resource: https://clue.io/

Up-regulated or higher (46):
ABCE1, ABI2, ABR, ADAM28, ANK1, ARID4B, ASB4, ASRGL1, ASS1, ATP1B2, ATP6V0E1, ATP6V1C1, BAG3, BTF3P11, CA4, CCR3, CLEC7A, DECR2, DTL, EBP, EIF5A, GTF2H2B, HUS1, IGF1R, IL15,
ITGA4, KCNF1, KCNQ1, KIRREL1, L1CAM, LDLRAP1, LHCGR, MAPKAPK2, MRPS16, NRP2, PKP3, PRDM1, PRPF4, RAI14, SLC27A3, TALDO1, TANC2, TMEM132A, TMT1A, WSB1, XK

Down-regulated or lower (31):
ADCK2, ADGRE5, ASAP3, ATP2A3, ATXN1, BTN2A2, C11orf71, CACNA1I, CAPN10, CCL5, CD7, CHD7, CLEC4M, CNOT6, CRIPT, DDX10, DKC1, DRD1, EAF2, ERLIN1, FTSJ1, GM2A, GOLPH3L, GP2, GZMK,
KIF5C, NALF2, NOX4, NPR2, PRKACA, SH3BP5
